Organism: Homo sapiens
Source: Enrichr library Sciplex Drug Perturbation Signatures 2025
Set type: genes differentially expressed after treatment with a drug or compound
Resource: https://jaspar.elixir.no/

Up-regulated or higher (499):
CRK, BZW2, SIK3, SND1, APOD, SIRT2, TIMP2, BRAF, MLLT3, APLP2, CRYBG1, TGFB2, PMEL, HLTF, COX6A1, STX5, SLC35F4, SPINT1, PTGES3, SMYD3, MAPKAPK2, TMED2, WDR89, AFF1, RAB29,
LPCAT3, SCD, MARK4, DAD1, NPC2, EEF1A2, NEK1, CCSER2, PTGR1, SNX25, PLEKHA7, MFSD8, SNX29, GPRC5A, KLHDC10, ERBB4, COG5, ATG5, AGTPBP1, GDE1, ABTB2, BBS9, PLEKHM3, MIGA2, FAM120A,
ARHGAP12, MB21D2, PACS1, UGDH, NAA25, RPL18, YLPM1, CLU, SPTBN1, KYNU, MAL2, NT5E, RTN3, NOCT, AP2A1, NMD3, MBD5, MCU, NR6A1, CEP112, UCP2, NPTN, HDAC3, HIF1A, ZSWIM6,
SLC17A5, USP53, TMEM38A, QPRT, SPAG9, DOP1B, PLCXD3, NAV1, PEAK1, SUFU, RPLP2, SCPEP1, TSC22D2, ATP6V0A1, KMT2C, TTC6, EMC3, FRYL, CLEC3A, PTMS, H2AC6, BRWD1, NECAB1, WDPCP, ADGRV1,
FDPS, TBC1D17, CDYL, PLPPR2, SIX4, ITSN1, FTL, SOX4, FBXO46, OTUD7A, PCBP3, KIF13B, TRIM37, PRSS8, NPC1, EXOC6B, TENM1, MNAT1, TUBD1, ACSL3, PABPC1, CCDC6, TRIM2, MPP7, COL26A1,
POLR2E, RB1CC1, UBR4, ALDOC, IP6K2, AUTS2, STC1, EDEM2, RPL28, SGCG, RPS6KB1, LPIN1, RND3, DENND4A, CERS4, PPHLN1, SSR2, CSRP1, MYO9B, PLOD2, GPS1, DPM1, TRAPPC9, TTBK2, UBA52,
CLEC16A, PPP3CA, SYTL2, CTSA, RPS5, FUT8, TRNAU1AP, DCTN2, RAB7A, STC2, ELF3, DYNC1H1, ACSBG1, BRWD3, DKK1, RAB5A, DHCR7, HIP1, MBNL1, ARRB1, EXT1, LYPD6B, ATP1B1, VPS13B, SPIRE1,
MAST4, ABL2, RAD17, ZKSCAN1, RAD23B, KMT2A, TACSTD2, GPAA1, ATP6V0E1, TUBA1A, SLC12A2, CDC42BPB, GRINA, PTPRK, PTGES2, CPE, KRT8, LLGL2, GSPT1, TTC28, EVI5, GMDS, ELOVL6, TMEM64, CTNND2,
EPB41L5, FOXP1, ABCC1, PPM1G, KRT19, IRF2BPL, SLC6A4, SPATA17, SERINC5, KMT2E, EIF5B, UST, BCAM, CALCR, CAMK2D, PDE7A, ATP13A2, ATP6V1A, SSBP2, MTM1, NPR2, MBD4, NDRG3, NOVA1, CBFA2T2,
BABAM2, LGALS3, KDM4B, SBF2, FGD6, TNFRSF11B, TMTC2, PPP2R5E, ARL8B, RORA, STX16, SFTPA2, B2M, PHF14, ATG2A, CPA6, PHF21A, SS18L1, KRT18, CPEB4, HUWE1, ZMYND8, FRMD5, ERC2, PAPSS2,
ANXA9, UBE2H, MYH14, GNS, CNKSR3, LOC112694756, SHROOM3, DSTN, ZFYVE28, VTI1A, PCYOX1, PCCA, SENP5, CLIP2, ZNF217, PCLO, HMCN1, GRB2, TOM1L2, USP9X, EGLN3, EFNA5, TANC2, TASP1, CCDC83,
PPM1E, RPL3L, RERE, SLC38A10, BAMBI, KIAA0513, BCAS3, LURAP1L, PRKG1, EGFL7, EIF2B3, KIDINS220, KPNA4, SSR1, KYAT1, TMEM9, NSD2, COBLL1, DHCR24, TOR1AIP2, PIAS1, HMOX2, FDFT1, RAB2A, CPEB3,
DCP2, KDM5B, SEZ6L2, ULK4, DHRS2, RAD51B, TKT, SRGAP1, PRDX1, ANKRD50, CENATAC, H2BC8, PIP5K1A, EPHA6, BCORL1, PHTF2, RNF24, FHIT, TENM3, PHLDA3, TBCK, ZER1, TFDP2, CLDN7, NQO1,
TRAM2, ACTG1, ZCCHC14, MANBA, CDC37, TXNRD1, BMERB1, IFI6, MEGF9, GET1, ARID5B, VAMP8, KRT10, SLC7A5, ZHX3, TESK2, USP32, BFAR, ANKRD13A, CHPF, YME1L1, B3GALNT2, TM7SF2, ADIPOR2, WSB1,
WDFY2, NFAT5, AMN1, TBC1D9, RNF213, ATP2B4, FMNL2, HS2ST1, CGN, FBXW7, LMTK3, GRHL2, INSIG1, PARD6B, DNAJC1, LTBP4, P4HB, FBXL18, TEAD1, MAPK10, CYTH1, INAFM1, DTNA, MPP2, CCDC47,
CGREF1, SNX27, SLC6A14, CYP1A1, SEC14L1, PRKD2, HSH2D, SPG7, RHOBTB3, POLR2L, PPFIA1, MAPK9, RIMS2, ORC3, RDX, ADGRL1, RNF114, TEX14, VMP1, NFE2L1, HPS3, ATP5MJ, BSG, SERF2, ATP6V0D1,
SAMD4A, PPP1R15B, ERP44, NCAM2, CALR, RMND5A, MICU1, SLC11A2, CDH18, NBEA, MTUS1, TAOK3, SIAH2, MUSK, ROBO1, PAWR, PPM1D, SQSTM1, ITGAV, AKAP13, TMEM135, SAMD12, PICALM, PDE6D, TRAFD1,
PCDH7, MAGT1, KLF5, ZNHIT1, RUNX1, SALL4, LMTK2, RAD9A, PRPF40A, KTN1, ABCB9, EEIG1, EML2, TRERF1, JUN, SNX1, CALN1, KAT2B, MORF4L1, INVS, ENAH, GRN, SLC38A1, CUTA, UBL4A,
CLTC, TNFRSF10B, MAP3K13, TMEM41B, KIAA0319L, BAG3, LASP1, INPP5F, DENND2C, DPEP2, SLC9A1, TCF7L2, SWAP70, MED12, CEP128, TMBIM6, GDPD1, RAB11FIP1, GPR137C, ACLY, SREBF1, RNFT2, GRB14, LRBA, RFX3,
SYDE2, TXNIP, FLNA, SLC38A2, UGCG, MAP3K3, LIMA1, CCDC57, PTK2, SLC35B1, PPP1R12B, KANK1, ACACA, EDA, TBC1D8, KAT6A, CRIM1, GSK3B, KLHL5, RALGAPA2, ILRUN, MINK1, NCOA3, NCEH1

Down-regulated or lower (500):
DDX17, ANP32B, OPA3, WDFY3, TET2, CXXC5, LY6E, PHIP, ZFR, SYT1, IARS1, COX8A, NF1, SPRED2, MACROD1, TUBA1B, ZNF609, HNRNPUL1, VPS72, NT5C2, FBXW11, AGAP1, ADNP, KAT6B, EXOC4,
CENPP, TIAM1, CLOCK, SHANK2, MAGI3, SHTN1, KANSL1, APRT, SENP6, PTMA, MARK3, AVL9, BRCA2, MTHFD1L, SACK1B, TLK2, KDM3B, TMPRSS4, RALGPS2, GNA14, ATP1A4, CCDC170, RPL15, TOM1L1, CUX1,
MAP4K3, ZMYM2, ST6GALNAC2, GNAS, TPM4, USP13, PKN2, CD63, TCERG1, SMIM44, MECP2, NHS, UBN2, RPLP0, AREG, VAV2, VCP, SKA2, CNOT2, CLASP2, DIP2B, TAPBP, NEBL, GATA3, CLDN3,
IDH2, NEK7, RPS17, AK1, MCM9, USP34, PXDN, ST8SIA6, SLC25A25, PHACTR4, ARHGAP10, SMCHD1, OGA, HSPB1, RC3H1, AP3B1, RAB11FIP3, FBXL17, KIF13A, MREG, AHCYL2, APPBP2, SERPINA3, SDK1, TCF25,
ROCK1, ZBTB35, BRIP1, RPS19, FANCC, PLCB4, TPX2, TRRAP, PBRM1, MAML3, CADPS2, GFRA1, ZFYVE16, GLG1, ATRX, SIL1, PGR, SPG11, SGO2, RBM39, SASH1, TRIP12, ZNF644, IQANK1, NCKAP5,
CLSTN2, DNAAF9, FARP1, HDGF, S100A11, RPS3, NRIP1, GALK2, NFATC2IP, NALF1, TRIM33, ADCY1, DNPEP, SPDEF, PITPNC1, GNGT1, DOCK1, PARD3B, CACNG4, BCAS1, MSI2, BAZ2B, TNPO1, RPL7A, BMP7,
DSPP, ASAP2, DGKH, CELSR1, MKI67, LMNB1, GTF2I, EIF4G1, DSTYK, TOP2A, AMZ1, ELP2, SIDT1, DSCAM, ELAPOR1, TUBB, GAPDH, SRRM2, BIRC6, ABHD12, EP300, TFF1, LGALS12, PDS5A, PCNX4,
ARSD, TMEM44, NRG3, CBX5, TSC22D1, ARID2, NUCKS1, HEATR6, ARID1B, YWHAG, ZFHX3, ZFAND3, TXN2, EHMT1, PFN1, MTDH, REST, ATAD2, NPAS3, NR2F2, TBC1D5, MYO5C, NOP58, CELSR2, RPS2,
HMGB1, CD151, RPS8, UBL3, SLC25A24, SH3BGRL, DNAJC22, SRSF4, NXNL2, RPL30, CAMSAP2, PRKCE, CDK5RAP2, TTC17, RPL37A, SMARCC1, PRR11, ADAMTS19, EZH2, PARD3, KPNA3, RPL35, LONRF2, ZC3HAV1, TMCC1,
FAF1, PPP4R3A, BAZ1A, SPPL3, TLK1, ECE1, TAOK1, LCOR, THADA, SPATS2, ENOSF1, DIP2C, CENPE, ASH1L, SLC39A11, PRLR, FAM168B, BRI3BP, ATAD2B, HIVEP3, AGR2, PHYKPL, MAP3K1, PMEPA1, STARD13,
ZNF407, PTBP2, SPPL2A, DLG5, ARID4B, TCF12, ZNF638, ZMYM4, ITGB4, ARL15, RABL6, COP1, SPIDR, BTBD9, UTRN, CYP20A1, ASTN2, RC3H2, PIK3R1, PTBP3, ERBIN, NFATC2, EIF4B, DLG1, ZNRF1,
NHSL1, AURKA, ANKRD11, RPL7L1, PLXNA4, CSDE1, ASPM, BLTP2, PDXK, DNAJC5, PCBD2, SPATS2L, DENND1A, ESR1, LARGE1, KIF20B, ANK3, GNAQ, KIAA1671, RBL1, NIPBL, PTPRA, PAN3, MLPH, SMURF2,
XBP1, ARSG, PKM, BTBD7, FMN1, LRP1B, SYNE2, NPM1, GPC6, GREB1, KDM2B, AKAP9, GNA12, EVL, ATP9A, ATRNL1, ERBB3, RAB31, IQGAP1, LDLRAD4, CBFA2T3, KMT5B, NCOR1, ZRANB3, PUM2,
PLXDC2, ZMYND11, NUP153, RAPGEF1, IGFBP5, INTS2, FGF12, GOLGA2, SMIM14, RPS14, NOS1AP, NAALADL2, ESRP1, EIF4G2, ATXN1, TJP1, FKBP4, SEPTIN6, SET, PDS5B, MYOF, MED13, BMPR2, RPRD2, TRPS1,
YWHAZ, GALNT15, TRIR, CTCF, CDR2, GSE1, LRRC41, DRC8, NSD1, CDC42SE2, KIF21A, ANKS1B, RPL12, SULF2, RPAP2, SLTM, NELFCD, RAB22A, INPP4B, PLEKHA5, PRRC2B, THOC2, AGO2, SCUBE2, SFPQ,
DPP8, RFWD3, PREX1, MRTFA, SFXN2, POLR2A, BCLAF1, PTPRF, SLC39A6, YWHAE, NCAPD2, IMMP2L, LPCAT1, SMAD3, ATXN7L1, CNOT6, SEPTIN9, NPDC1, MLLT10, SEMA3C, HSP90AB1, PTRH2, ANKRD17, STRBP, ZNF431,
RPL19, COL5A1, NAP1L1, CYRIB, HNRNPU, PUS7, SEC11A, TOPBP1, TRIP11, CTSD, NCOA1, CST3, CFLAR, RPL37, JMJD1C, ATXN7, TMEM164, FXYD3, ACBD6, CUEDC1, XRCC5, MYBL2, IGFBP4, MGAT5, RPL31,
SMC4, UBE2E3, SMURF1, ZCCHC7, PATJ, TRIM25, CHURC1, NRCAM, LRIF1, PRICKLE2, CEP350, KAZN, SUMF1, SHISA9, PRKDC, PTPRG, RGS6, ELOF1, MAVS, XPO5, DIAPH2, RPS11, MRPL13, QKI, DDX6,
MAP4, RPL13A, LITAF, CREB1, OLA1, BPTF, PRKAR2A, SS18, MON2, XPO1, SLC7A2, MAP3K20, HECTD1, LRRC58, TMEM150C, TTC3, ARTN, ZFP64, GDI2, EIF2AK2, SYNCRIP, NTN1, CCND1, TOP6BL, CDV3,
ALCAM, CCNY, SVIL, MCM4, VSIG10, RPL39, ZDHHC20, EML4, ASAP1, THSD4, REV3L, MALRD1, ADAR, PPDPF, PIEZO1, EPC2, SNRPB, CREBBP, RPL32, LNPEP, HACD2, PRSS23, PHACTR2, EMP2, ECPAS

Gene set: MCF7 CUDC-101 10UM 24H
